MED26
Homo sapiens, CM4AI KOLF21J CRISPRi Gene Perturbation Atlas, Harmonizome

Up-regulated genes (258):
A1CF, ABCA4, ABO, ACER2, ACKR2, ACOX2, ACSBG2, ACTL10, ADAM20, ADAP1, ADCY7, ADGRF5, ADIPOR2, ADRA1B, ALDH3B2, ALDOA, ALG10B, ANKRD13C, ANKRD2, ANKRD34B, ANKRD7, ANKS4B, AP1M2, APOL6, AREG,
ARL13A, ATP10A, ATP1A4, BANF2, BCL7C, BTG4, C11orf96, C3orf22, CACNG3, CAMSAP2, CCDC149, CCDC192, CCDC198, CD27, CD6, CD69, CD80, CD8A, CDX4, CEBPE, CEMP1, CES3, CFAP58, CFH, CHODL,
CIMIP2C, CIMIP3, CIPC, CLDN10, CLDN14, CLDN9, CLEC18B, CLRN2, CNR2, CNTF, COL6A1, COPS2, COX6A2, CPA5, CPLANE2, CRB1, CREG2, CTSK, CYP3A43, DDC, DEFB135, DEPP1, DHX37, DPEP2, DZANK1,
ECM1, EI24, EQTN, ERG, F11, FAM153A, FCGRT, FCN3, FHL2, FKBP1C, FMO2, FNTB, FOXR1, FSD1L, G0S2, GABARAP, GAD1, GAGE10, GAPDHS, GATC, GBP2, GGT5, GLYR1, GPAT2, GPR141,
GPR20, GPR62, GPX7, GRK3, GSTA1, H4C12, HAO2, HBG2, HDAC7, HEATR9, HJV, HLA-DQB2, HLF, HMX1, HNRNPK, HRH1, HSD17B13, HSPG2, IFIT1B, IHO1, IL1A, IL2RA, KCNV1, KDM7A, KLHDC10,
KLHL10, KLHL6, KRT23, LCN12, LDLRAD2, LHX2, LMO1, LOC122526780, LRFN3, LRP3, LY6H, MAJIN, MAMDC4, MIEF1, MMP19, MNAT1, MS4A10, MT1HL1, MTCL3, MYH6, NAA11, NECTIN4, NETO1, NOVA2, NPIPB7,
NSDHL, NT5DC2, NTSR1, OASL, OR2A1, OR2A12, OR2A14, OR52N1, OR9Q1, ORC4, OTOS, PANX3, PCDH12, PCDHAC2, PCDHGC3, PDF, PDYN, PIAS4, PLEKHO2, PLPP7, PLRG1, PNMT, PNPLA5, POLR2A, POPDC2,
PPP1R3C, PROKR1, PSG9, PSME3IP1, PSPN, PTGDR, PTH1R, RAD17, RAMP3, RASSF5, RFC5, RFTN2, RGCC, RGS4, RIBC1, RLBP1, RNF227, RNGTT, ROBO2, RPE65, RPS6KA3, RTF1, S100A14, SAMD15, SCGN,
SCPPPQ1, SEMA3G, SEMA5A, SENP6, SGCA, SH2D7, SIRAL2, SIX1, SLC10A6, SLC22A25, SLC25A21, SLC25A45, SLC6A12, SLFN12L, SMCO2, SMCO3, SMIM1, SMURF2, SNRNP25, SON, SOSTDC1, SP100, SPDYE6, SPNS3, ST8SIA4,
STK11IP, SUPV3L1, TAF4B, TAS2R43, TBC1D3L, TBXT, TCERG1, TCF21, TEX38, TFEC, TMED8, TMEM151A, TMEM161B, TMEM272, TPBGL, TPPP2, TRAK2, TRIM52, TRIOBP, TSPAN33, TTC24, UBQLNL, UGT2B15, UHRF2, VAMP3,
VSIG10L2, WDFY4, WHR1, WT1, ZC3H11D, ZNF142, ZNF789, ZNF831
